Experiment: PDNM3OS experiment 258
Species: Homo sapiens
Database: LncRNA2Target, expression changes after lncRNA knockdown or overexpression

Genes that go up (19):
RNA5SP129 FUNDC2P2 RNA5SP372 HRNR LINC02240 RPS7P14 HMGB1P40 RPS29P3 JPT2 RARRES2P2 ZNF740 EEF1A1P39 GAPDHP72 GRIFIN PPIAP43 KRT8P48 CYB561D1 HMGN2P4 ZNF444P1

Genes that go down (5):
LINC00221 RNU6-854P RPL7P28 S100A9 SELENOKP3
